Gene list: K562 CAPECITABINE 10UM 24H
Species: Homo sapiens
Database: Enrichr library Sciplex Drug Perturbation Signatures 2025
Set type: genes differentially expressed after treatment with a drug or compound
Resource: https://jaspar.elixir.no/

Up-regulated or higher (500):
ABHD18 ABHD2 ABHD3 ABHD5 ABI1 ABL2 ACBD3 ACER3 ACTG1 ADAMTS6 ADD1 ADGRB3 ADNP AFF1 AFF4 AFG2A AGAP1 AGK AHCYL1 AHDC1 AHNAK AIG1 AKAP9 ANAPC16 ANK1
ANKIB1 ANKS1A ANKS6 ANLN ANO6 AP1G1 AP2A2 ARHGAP15 ARHGAP21 ARL15 ARL5A ASH1L ASPH ASXL2 ATAD5 ATF6 ATF6B ATG5 ATM ATP11C ATP2B1 ATP2C1 ATXN2 BACH2 BAZ1B
BAZ2A BBX BCAT1 BCCIP BCL2L12 BDP1 BLVRB BMP2K BRD10 BRD4 BRI3BP BRMS1L BUB1 BUB1B BZW2 CALN1 CALU CAMK2G CAMTA1 CAPN7 CASP9 CASS4 CCAR1 CCND3 CCSER2
CD151 CD58 CDAN1 CDC42BPA CDK13 CDK5RAP1 CENPE CEP135 CEP152 CEP170 CEP192 CFLAR CHD1 CHIC2 CHST11 CLASP2 CLIP2 CMC4 CMSS1 CNST CNTN1 COG4 COG5 COG7 COLGALT2
COMT COQ4 CPQ CPSF1 CPSF6 CR1L CRADD CREB3L2 CRK CRKL CTBP2 DCAF5 DCP2 DEK DEPDC1B DEPDC5 DESI2 DNAH14 DNAI4 DNAJC17 DNAJC21 DNAJC6 DOCK9 DOT1L DSCAM
DYM DYNLRB1 EEIG2 EGLN3 EHMT1 EIF2S1 EIF4B EIF4G3 ELF2 ELL2 EMP3 EPB41 EPC2 EXPH5 EZH2 FADS2 FAM13A FAM193A FAM222B FARS2 FBXO11 FBXO42 FER FMNL3 FNBP4
FNIP2 FOXK1 FOXO3 FOXP1 FTL FYN G3BP2 GABRG3 GALM GALNT10 GATAD2A GBE1 GCC2 GDI2 GINM1 GNAQ GNG5 GON4L GRB2 GSE1 GTF2IRD1 GTSF1 GYS1 HBA2 HBG1
HBG2 HELB HELZ HERC1 HERC2 HIBCH HP1BP3 HSDL2 HSPA8 HUWE1 HYCC2 IGF2BP3 IGF2R ILRUN INTS6L IP6K1 ITGA5 ITGAV ITSN1 JMJD1C JUP KATNA1 KAZN KCTD11 KDM2B
KDM6A KEL KHDC4 KIAA0232 KIAA1328 KIF14 KIZ KLHL13 KPNA4 KRT18 KTN1 LARP4B LATS1 LCOR LDLR LEPROT LIMS1 LMAN1 LRP12 LRRC58 LRRC8A LUC7L3 MACROD2 MAML2 MAN2C1
MANBA MAP2K1 MAP3K11 MAP3K5 MAP4 MAP4K3 MAPK6 MAPK8IP3 MAPKAPK2 MAPRE2 MARCHF7 MBNL1 MBOAT2 MCU MED12 MED14 MFHAS1 MICU1 MKLN1 MKNK2 MRPL14 MRTFA MTCL2 MTDH MYO18B
MYO9A MYO9B NALF1 NCAM2 NDUFAF6 NEB NEDD4 NEU3 NF1 NFATC2 NFATC3 NGLY1 NLK NLRP1 NOL8 NPLOC4 NR6A1 NRIP1 NSD2 NSUN6 NUDT4 NUMA1 OARD1 OSBPL6 OXNAD1
PAFAH1B2 PANK2 PARVB PCDHB16 PCMT1 PDPK1 PDS5A PFDN2 PHF14 PHF20 PHIP PHKB PI4KA PIK3CA PIP5K1C PKM PKN2 PKN3 PKP4 PLD3 PLEKHA2 PLEKHB2 PLIN3 PLK4 POGZ
POLE POLR2E POLR3A POLR3B POLR3C POTEF PPIP5K1 PPP1R12A PPP1R12B PPP1R14C PPP2R1B PRAME PRELID2 PRIM2 PRKAR1B PRKAR2A PRKCA PRKCB PRKDC PRKRA PRRC2C PSMA1 PSME4 PTH2R PTP4A2
PTPN4 PTPRA R3HDM2 RAB5A RACK1 RAI14 RANBP9 RAP1B RAP1GDS1 RBBP6 RBM6 RCAN1 RDX RFX3 RHAG RHPN2 RICTOR RILPL1 RNASE12 RNF130 RNF138 RNF24 ROBO2 RPAP2 RPL23A
RPL31 RPL32 RPL35 RPL37 RPL4 RPL8 RPRD1A RPRD2 RPS11 RPS16 RPS17 RRP1B RSRC1 RSRP1 RUNX1 SACK1A SAMD4A SAMD8 SASS6 SBNO1 SCAND3 SCFD2 SEC11A SEC31A SELENOI
SERBP1 SERPINE1 SF3A2 SFMBT2 SFTPA2 SHPRH SIK3 SLC20A1 SLC2A13 SLC30A5 SLC30A6 SLC38A1 SLC7A11 SLMAP SLTM SMC4 SND1 SNX1 SNX9 SORCS1 SORT1 SOS1 SPC24 SPG11 SPIRE1
SPPL2B SPRED2 SPTA1 SPTB SQLE SRPK2 SRSF10 SRSF3 SSH2 SSR2 STAM2 STAT5B STAU2 STK38 STON2 STX5 STXBP5 STYXL1 SUCLG2 SYNJ2 TANGO2 TANGO6 TAOK3 TBC1D25 TBCK
TCF3 TCF7L2 TENM1 TET1 TET2 TFPI TGFB1 TGFBR3 THRAP3 THRB TK1 TLK1 TM9SF3 TMBIM1 TMC6 TMEM135 TMEM165 TMEM267 TMEM65 TMOD3 TNFAIP8 TOP1 TOP6BL TP53BP1 TRAPPC10
TRIM44 TRPC4AP TSC22D2 TSG101 TSPAN5 TTBK2 TTC17 TUSC3 TXNRD1 UBA52 UBA6 UBAP2 UBB UBE2B UBE2D2 UBE2E1 UBE2R2 UBR3 UBXN7 UGGT1 UPF2 URB1 USP34 USP47 USP49
UTP4 VMP1 VOPP1 VRK1 VTI1A VWDE WASF2 WDR62 WNT5B XKR3 XPR1 XRCC2 YARS1 ZDHHC17 ZFAND6 ZFC3H1 ZFP36L2 ZFPM2 ZMYM4 ZNF106 ZNF124 ZNF143 ZNF654 ZNF791 ZNF846

Down-regulated or lower (499):
AAK1, ABCB7, ABCB8, ACTR3, ADAM10, ADGRV1, ADIPOR2, AHCTF1, AKAP11, ANK3, ANO10, ANP32B, ANXA2, AOPEP, AP2B1, APOE, APRT, ARB2A, ARFGEF1, ARHGAP12, ARHGAP6, ARHGEF12, ARIH2, ARL8B, ASPM,
ATF5, ATF7IP2, ATG10, ATG7, ATP2A2, ATXN10, BCAS3, BCL2L1, BCOR, BIRC6, BPTF, BRAF, BRCA1, BSG, BTF3L4, CABIN1, CALR, CAP1, CAPZA1, CAPZA2, CARD11, CARS1, CASP8AP2, CBFA2T2, CBFA2T3,
CBFB, CCDC12, CCDC14, CCDC57, CCDC88A, CCNI, CCNK, CCNY, CD81, CDH12, CENPF, CEP350, CEP85L, CFAP161, CFDP1, CFH, CHD3, CHD4, CHD8, CKAP5, CLIC1, CLIC4, CLSPN, CMBL, CMIP,
CNTNAP2, COMMD10, COX5B, COX6A1, CREBBP, CSE1L, CSPP1, CTCF, CTDSPL2, CXXC5, DARS1, DDI2, DDX1, DDX10, DDX46, DEAF1, DENND5A, DHCR24, DHDDS, DHX15, DHX36, DIAPH1, DIS3L2, DLG1, DLG5,
DLGAP3, DMWD, DMXL2, DNASE1, DNASE2, DNMT1, DNMT3B, DOCK11, DRC8, DYNC1H1, DYNC1I2, EEF1D, EFTUD2, EGLN1, EIF1, EIF2B3, EIF3A, EIF3H, EIF3I, EIF4E, EIF4G1, EIPR1, ELAVL1, ELOF1, ELOVL5,
EMC3, EML4, ENO1, ENOSF1, ENSA, EPG5, ERN1, ESYT1, EXOC4, EXOSC7, EXT1, EYA3, FAF1, FASTKD1, FBXO28, FCHSD2, FDPS, FGF13, FHIT, FLNB, FNDC3B, FOSL1, FOXN2, FRRS1, FUS,
GAB2, GALNT5, GAN, GAPVD1, GART, GCDH, GCLM, GFOD1, GFPT1, GLG1, GMDS, GNGT1, GNPDA1, GOLGA2, GOLGA4, GPBP1L1, GPCPD1, GPHRA, GPN3, GPR107, GRAP2, GRB10, GRIPAP1, GSTCD, HDGFL3,
HEATR1, HELQ, HIC2, HLCS, HLTF, HMBOX1, HMGA1, HMGCR, HMMR, HNRNPA2B1, HNRNPU, HSP90AA1, HSP90AB1, HSP90B1, HSPA5, HSPA9, HYOU1, IKBIP, IKBKB, IMMP2L, INIP, INPP5B, IPO7, IQGAP1, IREB2,
ITFG1, ITPR1, KARS1, KAT2B, KCMF1, KCTD20, KCTD3, KDM2A, KIAA1958, KIF20B, KIF2A, KIF5B, KIFC3, KMT2C, KNL1, LAMP2, LDHB, LIN28B, LLGL2, LMAN2, LNPEP, LONP2, LRRC61, LRRC8B, LRRFIP2,
LSG1, LSM14A, LUZP1, MACF1, MAGI3, MAN1A1, MAN1A2, MAP1B, MAP4K4, MAPK14, MAPKBP1, MARCHF3, MARCHF6, MAZ, MBNL2, MCAM, MCCC1, MECR, MEF2C, METTL15, MINK1, MKI67, MLXIP, MOB1B, MOB3B,
MRPS25, MSANTD2, MSN, MTCH2, MTHFD1L, MTX2, MUSK, MVD, MYO16, MYO19, MYO3B, MYO6, NAA25, NAP1L4, NAPEPLD, NARS1, NBAS, NCOA2, NCR3LG1, NDC1, NDFIP1, NDRG3, NDUFS1, NEK8, NIBAN1,
NIPA1, NIPBL, NMU, NOL10, NOL11, NOL9, NR2C1, NR3C1, NSD1, NSMCE2, NSUN2, NUDCD3, NUP107, NUP214, NUP98, OCIAD1, ODR4, OGT, OPA3, ORC5, OSBPL8, P4HB, PACS1, PANK3, PAPSS1,
PCDH9, PCM1, PCNX4, PCSK6, PDCD11, PDIA6, PDLIM5, PDS5B, PDZD8, PELI1, PFKFB4, PGPEP1, PHB2, PHC3, PHF12, PIBF1, PIK3C2A, PITPNA, PLAGL1, PNKP, POLA1, POLR2A, POM121, PPCDC, PPIG,
PRDX5, PRPF38B, PRRC2A, PSEN1, PSMB2, PSMD8, PTGES3, PTPN11, PTRH2, PUM1, PUM2, PUS7, PUS7L, QRICH1, RAB11FIP1, RAB28, RAB7A, RABGAP1L, RAD23B, RAI1, RBBP4, RBM15, RBMX, RCSD1, REPS1,
RERE, REST, REV3L, RFWD3, RHBDD1, RHOBTB3, RIOK1, RNF213, RNF217, RNF4, RPL10A, RPL15, RPL18, RPL19, RPL28, RPL29, RPL30, RPL36, RPL7A, RPLP1, RPLP2, RPN2, RPS18, RPS2, RPS29,
RPS3, RPS6KA5, RPS7, RRM1, RYBP, SAMSN1, SCAI, SCFD1, SCYL2, SEC24D, SEMA4B, SENP5, SERGEF, SETD2, SETD5, SF3A3, SFPQ, SFXN5, SIL1, SIPA1L1, SLC19A1, SLC1A5, SLC24A4, SLC25A12, SLC25A17,
SLC25A21, SLC25A5, SLC2A1, SLC31A1, SLC3A2, SLC44A5, SLC6A6, SLC7A6, SMCHD1, SMYD3, SNTB2, SNX2, SON, SOX6, SPART, SPATS2, SPIDR, SPPL2A, SPPL3, SPTBN1, SRRM2, SRSF4, SSBP2, SSBP3, SSR1,
ST3GAL3, STAU1, STRN3, SUPT3H, SYAP1, TAC4, TAF1, TAF15, TAF1D, TAF4B, TAFA2, TAMM41, TASOR2, TBCE, TCAF1, TCF12, TCF25, TEX10, TEX2, TGOLN2, THOC2, THUMPD1, TIAM2, TMED10, TMEM131,
TMEM209, TMEM59, TMEM87A, TNIK, TNKS, TNPO1, TNRC18, TOMM20, TRAPPC9, TRIM24, TRIM56, TRNT1, TRPM7, UBA2, UBE2K, UBN2, UBP1, UBR1, UBR2, UBR4, USP15, USP32, USP37, USP6NL, UTP20,
VAC14, VCL, VIM, WARS1, WDR26, WDR45, ZBTB35, ZC3H18, ZC3H3, ZCCHC8, ZDHHC14, ZEB2, ZFAND3, ZFR, ZMYND8, ZNF121, ZNF175, ZNF292, ZNF367, ZNF398, ZNF496, ZNF782, ZRANB3, ZSCAN5A
